CPC020 PC3 24H-BRD-A25088322-10.0
Homo sapiens, Enrichr library LINCS L1000 Chem Pert

Set type: genes differentially expressed after treatment with a drug or compound
Resource: https://clue.io/

Up-regulated or higher (5):
CACNG5, DDX27, GYG2, PTK2B, TMEM258

Down-regulated or lower (20):
PLEKHH3, PPP3R1, CYP2E1, ABCF2, IFT74, DEFB1, KATNA1, HAVCR1, KLHL9, IDH3A, ALG8, FMR1, ASAP2, HBS1L, CALU, ADAMTS7, MTF2, APBA1, OTUB1, CDC14B
